Gene set: ISRIB & Tunicamycin HEK293-T 200nM & 1ug-ml-1hr GSE65778
Species: Homo sapiens
Database: Enrichr library RNA-Seq Disease Gene and Drug Signatures from GEO
Study: GSE65778
Set type: genes differentially expressed between conditions of a GEO RNA-seq study
Resource: http://www.ncbi.nlm.nih.gov/geo/

Up-regulated or higher (497):
AC010970, ACLY, ACTB, ACTG1, ADH5, ADIPOR1, ADSL, AHCY, ALDOA, ALKBH5, AMD1, ANLN, AP2M1, APH1A, ARF1, ARL5B, ARL6IP1, ATF4, ATP5F1A, ATP5F1B, ATP5F1C, ATP5MC3, ATP5MF, ATP5PB, ATP5PD,
ATP5PO, ATP6V0B, ATP6V1A, AUP1, AZIN1, BCAT1, BCLAF1, BRK1, BSG, BTAF1, BTBD1, BTF3, BUB3, BZW1, C19orf48P, C1QBP, CA2, CALM2, CALR, CANX, CAP1, CAPRIN1, CAPZA1, CCNA2, CCNB1,
CCNC, CCNG1, CCNL1, CCT2, CCT3, CCT4, CCT5, CCT6A, CCT7, CDC123, CDC25A, CDC27, CDC37, CDC42, CDC5L, CDK1, CDK4, CFL1, CGGBP1, CHCHD2, CIRBP, CKB, CKS2, CMTM6, CNBP,
CNN3, COPB1, COPS3, COX6A1, COX6B1, COX7B, COX7C, COX8A, COXFA4, CPNE3, CSDE1, CSE1L, CSNK2A1, CTNNB1, CYC1, CYCS, DAD1, DARS1, DDB1, DDOST, DDX21, DDX3X, DEGS1, DEPDC1, DESI2,
DHFR, DHX15, DHX9, DNAJC8, DYNLL1, EEF1B2, EEF1G, EEF2, EI24, EIF1AX, EIF2A, EIF2S3, EIF3D, EIF3E, EIF3G, EIF3I, EIF3L, EIF4A1, EIF4B, EIF4H, EIF5, EIF5A, EIF6, ENO1, EPRS1,
ERH, ETF1, EWSR1, FAF2, FAU, FBXO28, FKBP4, FOXC1, FTL, FUBP1, G3BP1, G3BP2, GAPDH, GDI2, GHITM, GLA, GLO1, GLUD1, GLUL, GNL3, GSTP1, H1-2, H1-4, H2AC11, H2AC12,
H2AC13, H2AC17, H2AC18, H2AC19, H2AC20, H2AC25, H2AC4, H2AC6, H2AC7, H2AX, H2AZ1, H2BC11, H2BC12, H2BC12L, H2BC13, H2BC15, H2BC17, H2BC18, H2BC21, H2BC26, H2BC4, H2BC5, H2BC7, H2BP1, H2BP2,
H3-3A, H3-3B, H3C1, H3C10, H3C12, H3C14, H3C15, H3C2, H4C11, H4C14, H4C15, H4C16, H4C3, H4C8, HACD3, HAX1, HDLBP, HEY1, HIGD1A, HINT1, HMGB1, HMGN2, HNRNPAB, HNRNPC, HNRNPDL,
HNRNPF, HNRNPH1, HNRNPK, HNRNPL, HSBP1, HSP90AB1, HSPA1B, HSPA8, HSPA9, HSPE1, IARS1, ICMT, ID2, ID4, IDI1, ILF2, IMPDH2, KARS1, KDELR2, KLHL15, KPNA2, LDHA, LDHB, LIN7C, LSM3,
LYPLA1, MAD2L1, MATR3, MCL1, MCM4, MCM5, MCM7, MIF, MMADHC, MOB1A, MORF4L2, MRPL37, MT-CO3, MTA2, MTHFD2, MTPN, MTRNR2L1, MTRNR2L10, MTRNR2L12, MTRNR2L8, MYC, MYL12B, MYL6, NACA, NCOA4,
NDUFB4, NME1, NME2, NOL11, NONO, NPM1, NRAS, NT5C3B, NUCKS1, NUDT21, NUP205, NUP54, NUP98, NUSAP1, NUTF2, OAT, OAZ1, ODC1, OSBPL8, P4HB, PCNA, PEBP1, PFN1, PGAM1, PGK1,
PGRMC1, PHB1, PHB2, PIGK, PKM, PLCG2, PLS3, PMAIP1, PNP, POLR2B, POLR2C, PPIA, PPIB, PPP1CC, PPP1R8, PRDX1, PRDX3, PRDX4, PRDX6, PRMT1, PRMT5, PRPS1, PRPS2, PSMA1, PSMA2,
PSMA4, PSMB1, PSMB4, PSMB7, PSMD3, PSMD6, PSMD8, PTBP1, PTDSS1, PUF60, PYURF, RACK1, RAD23B, RAN, RBBP7, RBM12, RBM27, RBM3, RBM39, RBMX, RFC5, RIMBP3C, RP11-673C5, RPA2, RPL10,
RPL10A, RPL11, RPL12, RPL13, RPL14, RPL15, RPL17, RPL18A, RPL19, RPL22L1, RPL23, RPL23A, RPL24, RPL26, RPL27, RPL27A, RPL29, RPL3, RPL30, RPL31, RPL32, RPL34, RPL35, RPL35A, RPL36,
RPL36A, RPL37, RPL37A, RPL38, RPL39, RPL4, RPL41, RPL5, RPL6, RPL7, RPL7A, RPL8, RPL9, RPLP0, RPLP1, RPN1, RPN2, RPRD1A, RPS10, RPS11, RPS12, RPS13, RPS15, RPS15A, RPS17,
RPS18, RPS19, RPS2, RPS20, RPS24, RPS25, RPS26, RPS27, RPS29, RPS3, RPS3A, RPS4X, RPS5, RPS6, RPS7, RPS8, RPSA, RSRC2, RTRAF, RUVBL2, SAR1A, SEC13, SEC23A, SEC61A1, SERP1,
SET, SF3B1, SHMT2, SIGMAR1, SLC16A1, SLC25A3, SLC25A46, SLC25A5, SLC30A1, SLC30A9, SLC3A2, SMARCD2, SNRPB, SNRPC, SNRPD2, SNRPD3, SNRPG, SOD1, SPCS3, SRP9, SRSF1, SRSF10, SRSF2, SRSF6, SRSF7,
SSR2, SSR4, STARD7, STIP1, STK26, STMN1, STOML2, STT3A, STT3B, SUMO1, SUMO2, SURF4, TAF9, TCP1, TFRC, THRAP3, TKT, TM9SF2, TMBIM6, TMED2, TMED7, TMEM106C, TMEM123, TMPO, TMX1,
TNPO1, TOMM20, TOMM22, TOMM40, TOMM6, TPI1, TPT1, TRA2B, TRAM1, TRMT10C, TSPAN3, TUBA1A, TUBA1B, TUBA1C, TUBB, TUBB4B, TUFM, TWF1, TXNDC5, U2AF2, UBA52, UBB, UBC, UBE2D3, UBE2E1,
UHMK1, UNG, UQCR10, UQCRC1, UQCRC2, UQCRH, VAMP7, VBP1, VCL, VDAC1, VDAC2, VDAC3, WDR43, XPOT, XRCC5, XRCC6, YBX1, YWHAQ, ZNF207, ZNF24, ZNF644, ZWINT

Down-regulated or lower (497):
ABL2, ACACA, ACIN1, ACVR2B, ADAM32, ADAMTSL3, ADNP, AFDN, AGO1, AGO2, AGO3, AHNAK, AKAP11, AKAP9, ALDH7A1, AMOT, ANKFY1, ANKHD1, ANKLE2, ANKRD11, ANKRD17, ANKRD36, ANKRD36C, ANKRD52, ANP32A,
ANP32B, AP000769, APP, ARHGAP11A, ARHGAP11B, ARID1A, ARID1B, ARL10, ASB3, ASH1L, ASTN2, ASXL1, ATAD5, ATIC, ATM, ATP1A1, ATP2A2, ATP9B, ATRX, ATXN2, ATXN2L, ATXN3, BAZ1A, BAZ1B, BAZ2A,
BCOR, BDP1, BLOC1S6, BMS1, BOD1L1, BPTF, BRCA1, BRD4, BTBD9, C15orf40, C2CD3, C4orf36, CABIN1, CAD, CBL, CBS, CBX5, CBX6, CCAR1, CCDC88A, CCNI, CDC42BPA, CENPE, CENPF, CEP250,
CEP290, CFAP54, CFLAR, CHD2, CHD4, CHD7, CHD8, CHST12, CKAP5, CLIP1, CLSPN, CLTC, CNOT1, CNOT6, CREBBP, CS, CSNK1D, CSNK2A2, CTB-63M22, CTNND1, CYP3A5, CYSLTR1, DDI2, DDX17, DDX46,
DDX6, DHX33, DHX36, DIAPH1, DNAJC10, DNMT1, DROSHA, DSP, DST, DUXAP9, DYNC1H1, DYNC2H1, EEF1A1P5, EIF2AK2, EIF3A, EIF3C, EIF3CL, EIF4A2, EIF4G1, EIF4G2, EIF4G3, EIF5B, EMC1, EP300, EP400,
ERC1, ESPL1, ETFB, EXOSC6, FAM228B, FAM241A, FASN, FBXO22, FLNA, FOXK1, FOXRED2, FRK, FSIP2, FTH1, FTO, FUS, GANAB, GATAD2B, GATD1, GCC2, GCN1, GJC1, GLG1, GNAS, GNL3L,
GOLGA3, GOLGA4, GOLGB1, GPATCH8, GSPT1, GTF2I, GTF3C4, HCFC1, HDAC2, HECTD4, HELLS, HERC2, HERC3, HIF1AN, HLA-DQA1, HLA-V, HNRNPA2B1, HNRNPA3, HNRNPD, HNRNPM, HNRNPU, HNRNPUL1, HOOK3, HP1BP3, HPRT1,
HSP90AA1, HSP90B1, HSPA5, HSPD1, HSPH1, HTATSF1, HTT, HUWE1, IGF2BP1, IGF2R, ILF3, ING5, INTS1, INTS3, INTU, IPO4, IPO8, IPO9, IREB2, IRGQ, IRS4, JSRP1, KAT6A, KAT7, KDM2A,
KDM5A, KDM5C, KHDRBS1, KHSRP, KIAA1328, KIAA1671, KIF14, KIF1B, KLC1, KMT2A, KMT2C, KMT2D, KPNA5, KTN1, KYNU, LARP1, LARP4B, LATS1, LIMD1, LMNB1, LRIG2, LRPPRC, LRRC37A2, LRRFIP1, MACF1,
MAP1B, MAP4, MAPKAPK5, MAT2A, MAVS, MCM3AP, MDC1, MDM2, MDM4, MDN1, MECP2, MGA, MICAL3, MIEF1, MIPOL1, MKI67, MLXIP, MMS22L, MORC4, MORF4L1, MPRIP, MRFAP1, MSH6, MT-CO1, MT-CYB,
MT-ND4, MT-ND5, MTHFD1, MTR, MYBBP1A, MYCBP2, MYH10, MYH9, MYSM1, N4BP2L2, NAA15, NAA25, NAP1L1, NASP, NBPF14, NBPF19, NBPF20, NBPF9, NCAPG2, NCOR1, NEDD4, NF1, NF2, NFAT5, NHLRC2,
NIN, NIPBL, NKTR, NME1-NME2, NOL8, NOMO3, NOP14, NOPCHAP1, NOTCH2, NPEPPS, NPIPB5, NR2C2, NRSN1, NSD1, NSD2, NSD3, NUCLEOLIN, NUDT3, NUMA1, NUP160, NUP188, NUP210, NUP214, NUS1, ODF2L,
OGA, OPHN1, ORC4, ORC6, PABPC1, PABPC4, PAPOLA, PARP1, PARP15, PCBP2, PCM1, PCNT, PCSK7, PDCD11, PEAK1, PEX26, PHACTR4, PHC3, PHF10, PHIP, PLEC, PNN, POGZ, POLE, POLQ,
POLR1A, POLR2A, POLR2D, POLR2J3, POLR3A, POM121, POM121C, PPARGC1B, PPRC1, PRKDC, PRPF8, PRR14L, PRRC2A, PRRC2B, PRRC2C, PSME3, PSME4, PTCH2, PTMA, PTPN14, QSER1, RAD50, RAD54L2, RANBP2, RASEF,
RBBP4, RBBP6, RBM25, RBM26, RBM28, RBM33, RBM5, RBM8A, RCC2, REL, REV3L, RGPD6, RGPD8, RIF1, RNF213, RP11-124L9, RP11-2C24, RP5-862P8, RPA1, RPAP2, RPL13A, RPL21, RPL3P4, RPRD2, RPS14,
RPS27A, RPS6KA5, RSF1, SACK1A, SAFB, SBNO1, SCAF11, SCD, SDHC, SEC16A, SETD1A, SETD2, SETD5, SF1, SF3A1, SF3B2, SF3B3, SFT2D2, SHPRH, SIAE, SIN3A, SINHCAFP3, SLC35E3, SLC7A1, SLIT2,
SMAD2, SMARCA4, SMARCA5, SMARCC1, SMC1A, SMC3, SMC4, SMG1, SMG1P1, SMG1P3, SMG7, SNRNP200, SOD2, SON, SPEN, SPG7, SPTAN1, SRCAP, SRRM1, SRRM2, SRSF4, STX16, SULT1B1, SUPT6H, SYNE2,
SZT2, TACC3, TAF1, TAF1D, TAOK1, TATDN2, TBC1D8B, TCOF1, TFPI, TGOLN2, TIAL1, TICRR, TLE3, TLN1, TMEM182, TMEM212, TMEM45A, TNRC18, TNRC6B, TOP1, TOP2B, TOR1AIP2, TPR, TPX2, TRIM22,
TRPS1, TRRAP, TTC3, TTI2, TUT4, TYMS, UBE2O, UBR4, UBR5, UBTF, UBXN7, UGGT1, URB1, USP14, USP22, USP34, USP8, USP9X, VAPB, VARS1, VPS13A, VPS13D, WASF2, WDPCP, WDR26,
WNK1, XIAP, XPNPEP3, XRCC2, YBX3, YIPF4, YLPM1, YWHAB, YWHAE, ZC3H13, ZC3H7A, ZCCHC14, ZFHX4, ZNF26, ZNF37BP, ZNF445, ZNF562, ZNF721, ZNF75A, ZNG1C, ZPR1, ZZEF1
